Set: BRD-K21680192_mitoxantrone_HME1_24_h_1.11_um
Species: Homo sapiens
Database: Harmonizome dataset LINCS L1000 CMAP Signatures of Differentially Expressed Genes for Small Molecules
Set type: small molecule perturbation
Association: gene-small molecule associations by differential expression of gene following small molecule perturbation
Measurement: gene expression by L1000 assay

Increased expression (126):
1060P11.3, ABCA1, ABCG1, ACAA1, AMIGO2, AQP3, ARAP2, ATF3, BAMBI, BCHE, CADM1, CBR3, CCL18, CCL4, CCL5, CCL8, CCNE2, CD24, CD55, CD84, CDKN1A, CEMIP, CFB, CITED2, CLDN10,
CLU, CMAHP, CST6, CTSV, CXCL10, CYP1B1, DDB2, DDX17, DEFB1, DSP, EGR2, ENPP1, EPHX1, FBP1, FOXO4, FUCA1, GABARAPL1, GADD45B, GATA2, GCH1, GLRX, GPNMB, GRAMD2B, GSTM3, H1-2,
HERC5, HLA-DQA1, HLA-DQB1, ICAM1, ID4, IDO1, IFI6, IFITM1, IL6, IRF1, JUN, KCNJ16, KDM5A, KLF11, KLHL24, KMO, LAMP3, MAF, MAGEA3, MAGEA6, MCOLN1, MICB, MLLT11, MMP12, MMP7,
MYB, NBPF10, NEU1, NFAT5, NKTR, NR4A2, OASL, OLR1, OS9, OSR2, PERP, PIK3R3, PLK2, PLS1, PMAIP1, POLR2K, PRKAR2B, PRKCI, PTGS2, RAB11FIP1, RARRES1, RASGRP1, RBKS, RBP1, RCAN1,
RGS16, RNASET2, RPL37A, RRAGD, S100A2, S100A7, SCD5, SERPINB9, SLC16A6, SLC34A2, SOX4, SPRR2B, SRSF11, SRSF7, STAT1, TENT5A, TFAP2C, TFPI, TGFA, TKTL1, TLR4, TMEM45A, TNFSF10, TUFT1, TXNIP,
UCP2

Decreased expression (62):
LOXL2, KIF20A, PLK1, DKK3, HMGA2, SCD, CCNF, SEPTIN9, RNASE4, ACTN1, SYPL1, MKI67, MYOF, VGLL4, PUF60, DDIT4, ECD, TACC2, PAM, ASPM, TPX2, ITGA6, USP13, ELP1, CA2,
DLGAP5, ZFP36L2, SORBS3, MAP4K4, EPRS1, SOX9, BIN1, AARS1, NCK1, IARS1, TFF1, LGALS1, SLC6A15, LDLR, TCN1, SPINK1, DPYSL2, ANXA3, STEAP1, SPARC, PDLIM1, LSS, NME4, APEX1, CENPF,
AHNAK, TUBB, FGFR3, FIS1, ENPP2, ENO1, NELL2, TGFBR2, TSPAN4, TAGLN2, COL4A5, PYCR1
